Experiment: THRB MUT HUMAN GSE29159 CREEDSID GENE 1697 DOWN
Species: Homo sapiens
Database: ChEA3 benchmark signatures
Content: genes that go down after a single transcription factor is knocked out, knocked down or overexpressed (GEO study)

Genes (275):
AAAS, ACLY, ACSS2, ACTB, ACTG1, ACTR3, ADRM1, AHCY, AHSG, AKR1C1, AKR1C3, AKR7A2, ALB, AMBP, ANXA5, AP2M1, AP2S1, AP3D1, APEX1, APOA2, ARF3, ARHGDIA, ARL2, ARPC2, ATP5F1A,
ATP5F1B, ATP5MK, ATP5PD, ATP6V0C, ATP6V1F, BABAM2, BANF1, BAX, BCL2L1, BSG, CALM3, CAP1, CAPZB, CCNB1, CDIPT, CDK4, CERS2, CES1, CFL1, CHCHD2, CIAO2B, CIRBP, CLPTM1L, COMMD1, COPS6,
COX6B1, COX7A2, COX8A, CSNK2B, CST3, CUTA, CYTOR, DAD1, DCTPP1, DCXR, DDTL, DDX1, DGAT1, DHCR7, DHRS2, DLK1, EBP, EEF2, EI24, EIF5AL1, ENO1, EPAS1, ERGIC3, FABP5P3, FAM27C,
FBXO44, FOLH1, FTL, GNG5, GPI, GPX2, GPX4, GRN, GUSBP1, H2AC21, H2BC12L, H4C14, HADHB, HAUS4, HEBP2, HINT1, HLA-A, HNRNPA1P10, HNRNPA1P33, HNRNPA1P6, HNRNPL, HNRNPUL1, HSD17B10, HSP90AA1, HSPA1A,
IFI30, ISYNA1, KDELR1, KRT19, KRT8, KRTAP5-7, LASP1, LCMT1, LGALS1, LMAN2, LSR, LYPLA2, MAL2, MAT1A, MICOS10, MLF2, MPLKIP, MRPL37, MRPL51, MRPS24, MT1F, MT1G, MTCH2, MYL6, NAGK,
NAXE, NDUFA1, NDUFAB1, NDUFB8, NDUFB9, NDUFC2, NDUFS6, NEDD8, NHERF1, NME2, NOTUM, NPC2, NT5DC2, NUDC, OAZ1, ORM1, OTUB1, PA2G4, PCBD1, PCYT2, PEG10, PFN1P2, PHB1, PKM, PLK1,
PLRG1, PMF1, POLR2F, POLR2H, POLR2L, POLR3K, PPIAL4A, PPT2-EGFL8, PRDX5, PREB, PRMT5, PRRC2A, PSAP, PSMA6, PSMB4, PSMB6, PSMC5, PSMD3, PTMS, RAB1B, RALY, RBP4, RBX1, RNPS1, RPL10,
RPL10A, RPL17, RPL21P28, RPL24, RPL27, RPL27A, RPL30, RPL31, RPL35, RPL35A, RPL36A, RPL38, RPL39, RPL41P5, RPL8, RPL9, RPLP0, RPLP1, RPLP2, RPS10, RPS11, RPS12, RPS13, RPS14, RPS15A,
RPS16, RPS17, RPS18, RPS19, RPS2, RPS20, RPS26, RPS27, RPS27A, RPS28, RPS3, RPS5, RPS8, RPS9, RPSA, RPSAP19, S100A10, SCAMP2, SEC61G, SEMA6B, SERPINA1, SH3GL1, SH3KBP1, SLC16A13, SLC25A10,
SLC25A39, SLC39A5, SLC5A6, SLIRP, SLX1A, SNORD116-14, SNORD116-15, SNORD116-19, SNORD116-20, SNORD116-21, SNORD116-5, SNORD45A, SNRPB, SNRPD3, SNX17, SPINK1, SRM, SSR2, STT3A, TAF10, TECR, TF, TGFBI, TIMP1, TM9SF1,
TMA7, TMBIM6, TMEM214, TMEM258, TMSB10, TRAPPC1, TRAPPC4, TRMT112, TST, TUBG1, TUFM, TXNIP, UBA52, UBL5, UGT2B4, UQCC2, UQCRHL, UXT, VAMP8, VIL1, VPS4A, VTN, WBP1, YWHAE, ZFP36L2
